BE-41-UE67_0.01uM
Homo sapiens, Harmonizome dataset NIBR DRUG-seq U2OS MoA Box Gene Expression Profiles

Dose=0.01uM, Piericidin A, Electron transport chain inhibitor;NADH oxidase inhibitors targeting NDUFAB1, NDUFS1, NDUFV1 (Novartis, 6437838)

Link: https://pubchem.ncbi.nlm.nih.gov/compound/6437838
Set type: drug perturbation
Association: gene-drug perturbation associations by differential expression of gene following drug perturbation
Measurement: gene expression by RNA-seq

Increased expression (1):
- DDIT4 (DNA damage inducible transcript 4)
